Set: ethanol mus musculus gpl6105 gds3703 chdir
Species: Mus musculus
Database: Enrichr library Drug Perturbations from GEO 2014
Study: GDS3703
Set type: genes differentially expressed after treatment with a drug or compound
Resource: http://www.ncbi.nlm.nih.gov/geo/

Up-regulated or higher (221):
2900012M01Rik 2900040C04Rik 3110037B15Rik 4931402H11Rik 5031415H12Rik 9030205G03Rik 9530086O07Rik 9630002A11Rik Abi3 Adcyap1 Adgrl1 AK029558 AK038304 AK052127 Akap9 Apcdd1 Aqp1 Arhgap15 Arpp21 B230308P20Rik Bccip Bhlhe22 C2cd4a Ca10 Calml4
Catsperz Ccdc190 Cckbr Ccl12 Ccl21a Ccl21b Cd74 Cldn5 Cmtm7 Cnih3 Coro1a Cort Cpne9 Crhbp Cryba2 Cspg5 Cxcl12 D230040N21Rik D4Ertd681e Dbpht2 Ddx3x Dkkl1 Dlgap1 Dnm1 Dusp14
E430013K19RIK Ecrg4 Egfl7 Eif4a1 Elavl4 Enpp2 Ext2 Fbxw7 Fezf2 Fgd3 Fhod3 Folr1 Foxc2 Foxg1 Gabrg2 Gatad2b Gca Gh Gm16495 Gnai1 Gpd2 Gpm6b Grm2 H2ac12 H2ac15
Hcar2 Hebp1 Hes5 Hhex Hs3st2 Hspb3 Ifitm1 Ifna13 Igfbp2 Igfbp6 Igfn1 Il12a ILMN_1213443 ILMN_1216433 ILMN_1216568 ILMN_1216809 ILMN_1218686 ILMN_1224376 ILMN_1224842 ILMN_1225211 ILMN_1226910 ILMN_1227145 ILMN_1227179 ILMN_1235388 ILMN_1236603
ILMN_1239103 ILMN_1243372 ILMN_1243667 ILMN_1250887 ILMN_1251579 ILMN_1256257 ILMN_1256633 ILMN_1260538 ILMN_2419364 ILMN_2422014 ILMN_2515081 ILMN_2538152 ILMN_2633179 ILMN_2636004 ILMN_2655559 ILMN_2668334 ILMN_2688681 ILMN_2702857 ILMN_2704562 ILMN_2707217 ILMN_2735221 ILMN_2744657 Insyn1 Ints3 Ipcef1
Kcnh1 Kcnh7 Kcnj4 Khdrbs3 Kl Klf6 Lgals1 Map1a Map2 Mapk11 Medag Mef2a Mef2c mt-Nd4l Ncald Necab3 Neurod2 Nfib Nfic Nfix Npcd Nptx1 Nr4a2 Nrcam Nrn1
Ntng2 Nwd2 Olfm1 Omp Or2a54 Osr1 Otx1 P2ry13 Pamr1 Pde1a Pgm2l1 Phactr3 Pigt Plgrkt Prmt5 Prss12 Psd Psmc1 Ptpra Ptprd Pxylp1 Raly Ranbp3l Raph1 Rasgef1b
Cck Rprm Rspo2 Rtn4 Rtn4r S100a5 Satb1 Scamp5 Scube1 Sel1l3 Septin3 Sidt1 Slc17a7 Slc30a3 Slc39a10 Slc40a1 Slc8a2 Sorbs2 Sstr2 St8sia5 Stac2 Stard8 Stk32c Stmn1 Stx1a
Tafa1 Tbr1 Thbd Tmem178 Tnnc1 Trappc6b Trbv13-2 Ttr Tuba3a Usp36 Utrn Vapb Vegfa Vmn2r-ps60 Vxn Wdr13 Wdr86 Wfdc2 Wnt9a Zfp106 Zfp36l1

Down-regulated or lower (113):
- 2900002J02Rik (RIKEN cDNA 2900002J02 gene)
- 2900072G11Rik (RIKEN cDNA 2900072G11 gene)
- 9030204H09Rik (RIKEN cDNA 9030204H09 gene)
- 9430087C24Rik (RIKEN cDNA 9430087C24 gene)
- Acer2 (alkaline ceramidase 2)
- Actb (actin, beta)
- Ada (adenosine deaminase)
- Adipor2 (adiponectin receptor 2)
- Aff1 (AF4/FMR2 family, member 1)
- AK027988
- AK052952
- AK081094
- Angptl4 (angiopoietin-like 4)
- Arhgap17 (Rho GTPase activating protein 17)
- Arrdc2 (arrestin domain containing 2)
- Arrdc3 (arrestin domain containing 3)
- B3galt5 (UDP-Gal:betaGlcNAc beta 1,3-galactosyltransferase, polypeptide 5)
- C1ql2 (complement component 1, q subcomponent-like 2)
- Calb2 (calbindin 2)
- Castor1 (cytosolic arginine sensor for mTORC1 subunit 1)
- Cavin2 (caveolae associated 2)
- Cdkn1a (cyclin dependent kinase inhibitor 1A)
- Cers6 (ceramide synthase 6)
- Chpt1 (choline phosphotransferase 1)
- Cldn1 (claudin 1)
- Csrnp1 (cysteine-serine-rich nuclear protein 1)
- Cul3 (cullin 3)
- Dclre1b (DNA cross-link repair 1B)
- Ddit4 (DNA-damage-inducible transcript 4)
- Depp1 (DEPP1 autophagy regulator)
- Dnlz (DNL-type zinc finger)
- Dock9 (dedicator of cytokinesis 9)
- Dpp6 (dipeptidylpeptidase 6)
- Dusp1 (dual specificity phosphatase 1)
- Dusp12 (dual specificity phosphatase 12)
- Erdr1x (erythroid differentiation regulator 1 x)
- Errfi1 (ERBB receptor feedback inhibitor 1)
- Etnppl (ethanolamine phosphate phospholyase)
- Fam78a (family with sequence similarity 78, member A)
- Fas (Fas cell surface death receptor)
- Fkbp5 (FK506 binding protein 5)
- Fos (Fos proto-oncogene, AP-1 transcription factor subunit)
- Gadd45g (growth arrest and DNA-damage-inducible 45 gamma)
- Gal (galanin and GMAP prepropeptide)
- Galnt15 (polypeptide N-acetylgalactosaminyltransferase 15)
- Gch1 (GTP cyclohydrolase 1)
- Gcnt2 (glucosaminyl (N-acetyl) transferase 2)
- Gm9895 (predicted gene 9895)
- Hddc3 (HD domain containing 3)
- Hif3a (hypoxia inducible factor 3, alpha subunit)
- Igsf1 (immunoglobulin superfamily, member 1)
- ILMN_1215042
- ILMN_1234929
- ILMN_1240671
- ILMN_1241574
- ILMN_1245384
- ILMN_1255447
- ILMN_2743780
- Ippk (inositol 1,3,4,5,6-pentakisphosphate 2-kinase)
- Itgad (integrin, alpha D)
- Kcna5 (potassium voltage-gated channel, shaker-related subfamily, member 5)
- Klf15 (Kruppel-like transcription factor 15)
- Klf2 (Kruppel-like transcription factor 2 (lung))
- Map3k6 (mitogen-activated protein kinase kinase kinase 6)
- Mob3a (MOB kinase activator 3A)
- Mtmr4 (myotubularin related protein 4)
- Mycl (Mycl proto-oncogene, bHLH transcription factor)
- N4bp2 (NEDD4 binding protein 2)
- Nap1l5 (nucleosome assembly protein 1-like 5)
- Nedd9 (neural precursor cell expressed, developmentally down-regulated gene 9)
- Nfkbia (nuclear factor of kappa light polypeptide gene enhancer in B cells inhibitor, alpha)
- Nostrin (nitric oxide synthase trafficker)
- Nr4a3 (nuclear receptor subfamily 4, group A, member 3)
- Sf1 (splicing factor 1)
- Nt5e (5' nucleotidase, ecto)
- Pcdhgc3 (protocadherin gamma subfamily C, 3)
- Pdk4 (pyruvate dehydrogenase kinase, isoenzyme 4)
- Pim3 (Pim3, proto-oncogene, serine/threonine kinase)
- Pisd-ps3 (phosphatidylserine decarboxylase, pseudogene 3)
- Pkp2 (plakophilin 2)
- Plat (plasminogen activator, tissue)
- Plekha1 (pleckstrin homology domain containing A1)
- Plekhf1 (pleckstrin homology and FYVE domain containing 1)
- Plin4 (perilipin 4)
- Pnpla2 (patatin-like phospholipase domain containing 2)
- Polr3e (polymerase (RNA) III (DNA directed) polypeptide E)
- Rasd1 (RAS, dexamethasone-induced 1)
- Rerg (RAS-like, estrogen-regulated, growth-inhibitor)
- Rhou (ras homolog family member U)
- Rn28s1 (28S ribosomal RNA)
- Scrt2 (scratch family zinc finger 2)
- Sh3bp2 (SH3-domain binding protein 2)
- Slc16a9 (solute carrier family 16 (monocarboxylic acid transporters), member 9)
- Slc2a1 (solute carrier family 2 (facilitated glucose transporter), member 1)
- Slc6a1 (solute carrier family 6 (neurotransmitter transporter, GABA), member 1)
- Xdh (xanthine dehydrogenase)
- Sox8 (SRY (sex determining region Y)-box 8)
- Spata13 (spermatogenesis associated 13)
- Spink8 (serine peptidase inhibitor, Kazal type 8)
- Spsb1 (splA/ryanodine receptor domain and SOCS box containing 1)
- Stard13 (StAR related lipid transfer domain containing 13)
- Sult1a1 (sulfotransferase family 1A, phenol-preferring, member 1)
- Tekt4 (tektin 4)
- Tob2 (transducer of ERBB2, 2)
- Trp53inp1 (transformation related protein 53 inducible nuclear protein 1)
- Tsc22d3 (TSC22 domain family, member 3)
- Tsr3 (TSR3 20S rRNA accumulation)
- Txnip (thioredoxin interacting protein)
- Ucp2 (uncoupling protein 2 (mitochondrial, proton carrier))
- Wnk4 (WNK lysine deficient protein kinase 4)
- Zdhhc20 (zinc finger, DHHC domain containing 20)
- Zfp189 (zinc finger protein 189)
- Zfp472 (zinc finger protein 472)
